# RPS24 OE human GSE9951 sample 1582

Organism: Homo sapiens
Source: Enrichr library Gene Perturbations from GEO
Set type: genes differentially expressed after knockdown, knockout, mutation or overexpression of the named gene
Resource: http://www.ncbi.nlm.nih.gov/geo/

Up-regulated or higher (217):
AMN1, PGBD5, RFX5, DLG5, SPATA2L, CXCL1, MANSC1, MT-ND6, MAMDC2, TMEFF2, RAB40B, CCN2, CIART, ZNRF2, STOM, KLHL13, LOC100289230, LOC100509558, ERRFI1, NUSAP1, NUDT19, SNX15, CFAP263, EOGT, LAMB1,
IFT74, SH2B3, EYA2, GEM, RBM24, ST6GALNAC2, LOC100507516, TPRG1, NTF4, CYTOR, H2BC4, RLN2, C14orf39, ZNRF3, SLC7A11, PDCD4, LOC100129550, USP18, OVOS2P, VASN, INPP4B, TRIM22, HERC5, OMA1, TLNRD1,
SLCO2A1, SLC38A4, TBC1D15, KLRC1, LYPLAL1, EBPL, GSDME, ZDHHC11, PTTG3P, EPS8, EPSTI1, FZD7, PCMTD1, NCKAP5, TPST2, LOC400099, RNF44, NEURL1B, RASA1, NMI, YPEL5, IFI44, RSAD2, CXCL14, HSF2BP,
METRNL, IL6, FOXD1, CLDN11, DLGAP5, LXN, GFPT2, RGS2, F2R, NCAPD2, POLR3GL, TRIM6, GCLM, TSHZ3, IFI44L, H2BC5, NMRAL2P, MAP3K7CL, GADD45A, GTF2IRD1, CYP24A1, LFNG, KLHDC9, SPC25, SYNE3,
FOS, PABIR2, LOC439911, CHST15, LOC100507773, FAM110C, MLLT11, SHISA2, LOC100288911, LOC284023, ROBO1, GRAMD2A, SCML2, GREM1, EPR1, CDKN3, NAMPT, MARCKSL1, IL1B, IRF9, RIOX1, IFT88, MNT, SLC46A3, OIP5,
CENPH, TTC32, TENM4, IL11, NTN4, EGR1, LOC100288675, CENPU, BNC1, IFIT1, KLHL21, AS3MT, ZNF816, LIF, SLC1A3, FHL2, TMEM80, LOC100507328, ZBTB2, TP53, BACH2, IFIT3, CREB5, RIGI, PBK,
ABCG1, SMIM30, BBIP1, LOC729570, MX2, ITGB3BP, UBL3, PTGR2, LOC100289098, LOC100506718, DUSP14, CCNG1, RRM2B, ZBED5-AS1, LGR6, KRTAP2-3, CXCL8, PTTG1, MIR646HG, FNBP1L, IFIH1, RPL38, LOC100506870, CMPK2, TBCK,
H2AC6, NME7, CXCL11, MPLKIP, DDX60, PITPNA-AS1, PLSCR1, CXCL10, MCCC1, RAD51L3-RFFL, IFIT2, PLD6, SOX9, MIR21, MEFV, PRSS23, PRELID3B, IRS1, PALLD, SMIM3, CHMP1B, VEGFC, PTENP1, IRS2, HEBP1,
IFFO2, EGR3, CCDST, SGCE, ELOVL7, NANOS1, RAB30-DT, FOXQ1, TOX2, VANGL2, IK, CLDN1, NECTIN3, LOC100505946, MX1, DENND5A, KDM2B

Down-regulated or lower (383):
AATF, ABHD17A, ACTBP9, ACTN4, ADAT1, AHSA1, AKAP12, ALDH1A3, ALYREF, ANKRD17, ANXA6, AP1M1, AP2M1, AP2S1, APTR, APTX, ARCN1, ARF5, ARL6IP4, ARPC4, ASNSD1, ASS1, ATP6V0D1, ATP8A2, AUP1,
BAG1, BAG3, BANP, BCAP31, BRI3BP, BSG, C12orf43, C8orf33, CA5BP1, CALR, CALU, CAPG, CAPN7, CARD6, CCDC137, CCDC43, CCDC68, CCND1, CCT7, CD59, CD81, CDC37, CDC6, CDK2AP2, CDK5,
CENPL, CHCHD4, CHD8, CHMP7, CHSY3, CIRSR, CLIC1, CLMP, CNOT10, COL4A2, COPG1, COXFA4L3, CRABP2, CREB3, CRELD2, CSRP1, CTSA, CTSD, CYP2R1, DAP, DAW1, DDX18, DDX23, DFFB, DGAT1,
DGKA, DHX33, DIRAS3, DKC1, DLEU1, DMKN, DNAJB11, DNAJB9, DNAJC1, DNAJC3, DNTTIP1, DSN1, EDEM1, EDEM3, EDF1, EDNRA, EIF3B, EIF3G, EIF4A1, EIF4G1, ELOVL1, EMBP1, ENO1, ENOX1, EOLA2,
ERCC3, ESF1, FAAP24, FADS3, FAM167A, FAM86B1, FARSA, FERRY3, FKBP2, FLJ44896, FLNA, FLNB, FLNC, FLVCR1, FTL, FUOM, GALNT6, GFPT1, GJB5, GLIPR1, GMPPA, GMPPB, GNAI2, GNE, GNPNAT1,
GPAM, GPAT3, GPX3, GSTP1, GTF2H2, GTF2H4, GYS1, H19, HARS1, HERPUD1, HGS, HMOX2, HOMER2, HPSE, HRAS, HS3ST2, HSDL1, HSP90AA1, HSP90AB1, HSP90B1, HSPA1B, HSPA5, HSPA8, HSPB1, HYCC2,
HYOU1, ICAM3, ID1, IFRD2, IGFL1, IL12RB2, IL13RA2, IL1R2, IL24, IL32, ILK, INAVA, INO80E, INPP1, INTS13, ISG20, ITGA3, ITGA6, KBTBD6, KCNK6, KCNQ5, KIF3B, KRT17, KRT75, LAMB3,
LAMC2, LARP1, LIAS, LIN28B, LINC00537, LLPH, LMNB2, LOC100289333, LOC100506325, LOC727916, LPCAT1, LSG1, LSM12, LYSMD3, MAD1L1, MAEA, MAGOH, MANF, MATN2, MBOAT2, MED1, MED15, MED6, MED8, MEIS3P1,
METTL2A, MFAP2, MFSD12, MGLL, MIR181A2HG, MIS12, MLEC, MLF2, MLKL, MMP1, MORC2, MRFAP1L1, MRPL54, MRPS35, MRTO4, MSL2, MSN, MSTO1, MSTO2P, MTMR4, MYADM, MYDGF, MYG1, MYH9, MYL7,
MYL9, NAGK, NAP1L5, NAT10, NBPF10, NCEH1, NDUFA13, NEFH, NIP7, NNT-AS1, NOP56, NPTX1, NRBF2, NRBP1, NRCAM, NTAN1, NTHL1, NUP98, NUS1, NXF1, ODC1, OIP5-AS1, ORC5, P4HB, PAK1IP1,
PARP12, PCTP, PDCD11, PDCL3P4, PDIA3, PDIA4, PDRG1, PHB1, PIGU, PLAT, PLEC, PLOD2, PMS2P9, PODXL, POLR2E, PORCN, PPIB, PPM1G, PPM1K, PQBP1, PRCC, PRDX5, PREB, PRELID1, PRPF8,
PRSS16, PSAP, PSMC3, PSMD13, PSMD3, PTGS1, PUS1, PUS7L, RAB31, RALY, RBM4, RBMX2, RFC2, RFWD3, RHCG, RNASEH1, RNF113A, RPEL1, RPL8, RPN1, RPS16P5, RPS19BP1, RWDD2B, RYR1, S100A16,
S100P, SAA2, SDC1, SDC4, SDCBP2, SDF2L1, SDHA, SDHAF2, SEC24C, SEC24D, SELENOW, SERPINB2, SERPINB4, SETP4, SGK3, SH2D2A, SH3BGRL3, SHCBP1, SLC25A11, SLC30A7, SLC33A1, SLC41A2, SLC43A3, SLC7A5, SLFN11,
SMAP2, SPHK1, SPOP, SRM, SRPRB, SSR2, SSRP1, STEAP1, STEAP1B, STIP1, STK39, STT3A, STX16, SYAP1, TAGLN, TAGLN2, TCOF1, THG1L, TLE5, TMED2, TMED7-TICAM2, TMEFF1, TMEM158, TMEM181, TMEM200A,
TMEM39B, TMEM50B, TNNT1, TOGARAM1, TP53RK, TPD52L2, TPM4, TPX2, TRAK2, TRAPPC6B, TRIB2, TRIM27, TSR1, TTF1, TUBB2A, TXNDC11, UBE2S, UPP1, UPRT, VAMP3, VCAN, VLDLR, VPS37B, WAC-AS1, WDR46,
YIPF5, ZBTB6, ZNF165, ZNF32, ZNF394, ZNF593, ZNF791, ZNHIT1

Study: GSE9951
